# CPC006 A375 24H-isoliquiritigenin-10.0

Organism: Homo sapiens
Source: Enrichr library LINCS L1000 Chem Pert
Set type: genes differentially expressed after treatment with a drug or compound
Resource: https://clue.io/

Up-regulated or higher (76):
- ERLIN1 (ER lipid raft associated 1)
- NR0B1 (nuclear receptor subfamily 0 group B member 1)
- ENC1 (ectodermal-neural cortex 1)
- GNL3L (G protein nucleolar 3 like)
- SYNGR3 (synaptogyrin 3)
- CCR3 (C-C motif chemokine receptor 3)
- ODR4 (odr-4 GPCR localization factor homolog)
- AGRN (agrin)
- EDEM3 (ER degradation enhancing alpha-mannosidase like protein 3)
- CDHR1 (cadherin related family member 1)
- SLC27A3 (solute carrier family 27 member 3)
- SMNDC1 (survival motor neuron domain containing 1)
- DTL (denticleless E3 ubiquitin protein ligase adapter)
- MSX1 (msh homeobox 1)
- STXBP1 (syntaxin binding protein 1)
- MBNL2 (muscleblind like splicing regulator 2)
- INPP5K (inositol polyphosphate-5-phosphatase K)
- ARL4A (ARF like GTPase 4A)
- IL16 (interleukin 16)
- TCERG1 (transcription elongation regulator 1)
- PMM2 (phosphomannomutase 2)
- TAF1A (TATA-box binding protein associated factor, RNA polymerase I subunit A)
- RAD50 (RAD50 double strand break repair protein)
- FOXC2 (forkhead box C2)
- PTPRO (protein tyrosine phosphatase receptor type O)
- ELOVL6 (ELOVL fatty acid elongase 6)
- ASMT (acetylserotonin O-methyltransferase)
- ASRGL1 (asparaginase and isoaspartyl peptidase 1)
- ARHGAP35 (Rho GTPase activating protein 35)
- FAM163A (family with sequence similarity 163 member A)
- DDB2 (damage specific DNA binding protein 2)
- NR1H2 (nuclear receptor subfamily 1 group H member 2)
- MAIP1 (matrix AAA peptidase interacting protein 1)
- DAP (death associated protein)
- CNOT4 (CCR4-NOT transcription complex subunit 4)
- CEP97 (centrosomal protein 97)
- CEP104 (centrosomal protein 104)
- H2BC4 (H2B clustered histone 4)
- IGHM (immunoglobulin heavy constant mu)
- C2CD5 (C2 calcium dependent domain containing 5)
- ALDOB (aldolase, fructose-bisphosphate B)
- GDF10 (growth differentiation factor 10)
- FGFR2 (fibroblast growth factor receptor 2)
- CCR9 (C-C motif chemokine receptor 9)
- NR0B2 (nuclear receptor subfamily 0 group B member 2)
- UBQLN2 (ubiquilin 2)
- OGFRL1 (opioid growth factor receptor like 1)
- PCCB (propionyl-CoA carboxylase subunit beta)
- FOXL1 (forkhead box L1)
- GPD2 (glycerol-3-phosphate dehydrogenase 2)
- AKT3 (AKT serine/threonine kinase 3)
- CCDC177 (coiled-coil domain containing 177)
- CCND2 (cyclin D2)
- NOSIP (nitric oxide synthase interacting protein)
- PTK2B (protein tyrosine kinase 2 beta)
- COLQ (collagen like tail subunit of asymmetric acetylcholinesterase)
- MISP (mitotic spindle positioning)
- P4HA2 (prolyl 4-hydroxylase subunit alpha 2)
- FUT1 (fucosyltransferase 1 (H blood group))
- ELAVL2 (ELAV like RNA binding protein 2)
- PKP3 (plakophilin 3)
- AKAP13 (A-kinase anchoring protein 13)
- CGA (glycoprotein hormones, alpha polypeptide)
- ADRA1A (adrenoceptor alpha 1A)
- BTF3P11 (basic transcription factor 3 pseudogene 11)
- FAM90A1 (family with sequence similarity 90 member A1)
- FBXO9 (F-box protein 9)
- COLEC12 (collectin subfamily member 12)
- HLTF (helicase like transcription factor)
- APOE (apolipoprotein E)
- CDH3 (cadherin 3)
- DGCR6L (DiGeorge syndrome critical region gene 6 like)
- AASS (aminoadipate-semialdehyde synthase)
- PRPF18 (pre-mRNA processing factor 18)
- EI24 (EI24 autophagy associated transmembrane protein)
- BTN3A3 (butyrophilin subfamily 3 member A3)

Down-regulated or lower (75):
ACTB, ANO10, APPBP2, APRT, ARHGAP33, ARID1A, ARSB, ASAP3, ASPH, ATXN7L1, BCLAF1, BLK, CACNB1, CADM4, CCDC40, CD69, CDC14A, CDH18, CEACAM5, CES3, CIAO1, COL18A1, COL4A6, COX5B, CPS1,
CPSF7, DEGS1, DLD, DNPH1, DUSP3, EBP, EGFR, EIF4G1, ELMO1, EPB41L1, ETF1, FOXO3, FRAT2, FXYD3, FXYD5, GABRA6, GCAT, GFI1B, GP2, GPATCH3, GPLD1, GTPBP4, H2AC8, HFE, HGF,
IGF2R, IL22RA1, IQGAP1, KCNA6, KCNN2, KIFBP, LSR, MED13L, NDUFS3, NENF, NPRL3, NRXN2, PEBP1, PIGB, POU4F2, POU4F3, PPP1R7, PSME2, RADX, RPL23AP7, RRN3, SATB1, STAT5B, TACC2, WASF3
